Organism: Homo sapiens
Source: Enrichr library LINCS L1000 Chem Pert
Set type: genes differentially expressed after treatment with a drug or compound
Resource: https://clue.io/

Up-regulated or higher (161):
AASS, ABCB6, ABCF2, ACD, AKAP13, APMAP, APOF, ARHGEF10, ARHGEF4, ASB4, ASPN, ASRGL1, BCL7C, BIN1, BRD3OS, CAST, CCDC30, CCND2, CDC14B, CDH3, CDK7, CEP76, COPS7B, COPS8, CPD,
CPOX, CR2, CXCL2, CXCR5, CYP2E1, DBI, DDB1, DECR2, DNM1L, DNMT1, DSN1, DTNA, DTX2, EGFR, EI24, ENDOU, ENPP1, EPHX2, FGFR4, FOXC2, FOXM1, FSD1, FZR1, GFUS, GHR,
GJD2, GNAZ, GOLT1B, GTPBP8, H2BC8, HAVCR1, HDGFL3, HGD, HLA-DRA, HNRNPR, HSPG2, HTATIP2, HTR5A, HUS1, IER3, IFT122, IGHM, IGHMBP2, IL1R2, ILF2, INF2, IPO7, ITGB1BP1, ITGB5, ITGBL1,
ITIH4, JAG2, KBTBD11, KCNA3, KCNJ5, KCNQ2, KDM6A, KHK, KRT18, KRT6A, LAMA2, LEPR, LGI2, LGR4, LHX1, LMO4, LMX1B, MARS1, MEAK7, MLEC, MPP3, MPZL1, MYCBP2, NASP, NCAPD2,
NCKAP1, NEUROD6, NFKBIB, NPAS2, NPHP4, NPM1, NPM3, NPR1, NPRL3, NRXN2, NRXN3, NSMCE4A, OSBPL7, PAX4, PCBD1, PCSK2, PHKA1, PLCE1, PLPBP, PNMA2, POGLUT2, PPBP, PPP1R14B, PRAF2, PRDM10,
PRDM16, PRKX, PRR16, RAB11B, RBKS, RELB, RNF19B, RPAIN, RPL28, RTN3, SFRP1, SLC27A3, SNX11, SOS2, STK17A, SUB1, TAF4, TAF6, TAFAZZIN, TANK, TAX1BP1, TBC1D1, TBX10, TCP11L1, TG,
TM4SF1, TM6SF1, TRIM13, UBQLN2, USP15, VAMP2, XK, YME1L1, ZBTB24, ZNF10, ZNF33B

Down-regulated or lower (88):
- ABCE1 (ATP binding cassette subfamily E member 1)
- ADAMTS7 (ADAM metallopeptidase with thrombospondin type 1 motif 7)
- ADCY2 (adenylate cyclase 2)
- ADD3 (adducin 3)
- AKR1C1 (aldo-keto reductase family 1 member C1)
- AP1M2 (adaptor related protein complex 1 subunit mu 2)
- APOC4 (apolipoprotein C4)
- ARHGAP15 (Rho GTPase activating protein 15)
- ARHGAP35 (Rho GTPase activating protein 35)
- ARHGEF6 (Rac/Cdc42 guanine nucleotide exchange factor 6)
- ARID4B (AT-rich interaction domain 4B)
- ARTN (artemin)
- ASB8 (ankyrin repeat and SOCS box containing 8)
- ASGR2 (asialoglycoprotein receptor 2)
- ATF4 (activating transcription factor 4)
- ATP4A (ATPase H+/K+ transporting subunit alpha)
- ATP6V0A2 (ATPase H+ transporting V0 subunit a2)
- AURKA (aurora kinase A)
- BABAM2 (BRISC and BRCA1 A complex member 2)
- BEND5 (BEN domain containing 5)
- BEX4 (brain expressed X-linked 4)
- C6orf62 (chromosome 6 open reading frame 62)
- CACNB1 (calcium voltage-gated channel auxiliary subunit beta 1)
- CALCB (calcitonin related polypeptide beta)
- CALU (calumenin)
- CAPN1 (calpain 1)
- CASP10 (caspase 10)
- CCNF (cyclin F)
- CD6 (CD6 molecule)
- CD86 (CD86 molecule)
- CDC6 (cell division cycle 6)
- CEBPE (CCAAT enhancer binding protein epsilon)
- CGREF1 (cell growth regulator with EF-hand domain 1)
- CHKA (choline kinase alpha)
- CLDN7 (claudin 7)
- CLPP (caseinolytic mitochondrial matrix peptidase proteolytic subunit)
- COMMD4 (COMM domain containing 4)
- COMT (catechol-O-methyltransferase)
- CORO1A (coronin 1A)
- CPNE6 (copine 6)
- CSNK2A1 (casein kinase 2 alpha 1)
- DCTN5 (dynactin subunit 5)
- DHRS2 (dehydrogenase/reductase 2)
- DIP2A (DIP2 acetate--CoA ligase A)
- DLEC1 (DLEC1 cilia and flagella associated protein)
- EIF5A2 (eukaryotic translation initiation factor 5A2)
- ELK4 (ETS transcription factor ELK4)
- EN1 (engrailed homeobox 1)
- EPRS1 (glutamyl-prolyl-tRNA synthetase 1)
- ERG (ETS transcription factor ERG)
- ESRRA (estrogen related receptor alpha)
- F11R (F11 receptor)
- FAM13A (family with sequence similarity 13 member A)
- FDPS (farnesyl diphosphate synthase)
- FUT9 (fucosyltransferase 9)
- GCAT (glycine C-acetyltransferase)
- GLRX (glutaredoxin)
- GNB5 (G protein subunit beta 5)
- GOLGB1 (golgin B1)
- GPRASP3 (G protein-coupled receptor associated sorting protein family member 3)
- GPX1 (glutathione peroxidase 1)
- GSTZ1 (glutathione S-transferase zeta 1)
- GTF2E2 (general transcription factor IIE subunit 2)
- H2AC11 (H2A clustered histone 11)
- HADHB (hydroxyacyl-CoA dehydrogenase trifunctional multienzyme complex subunit beta)
- HLF (HLF transcription factor, PAR bZIP family member)
- HLTF (helicase like transcription factor)
- HMG20B (high mobility group 20B)
- HMGCS1 (3-hydroxy-3-methylglutaryl-CoA synthase 1)
- HYOU1 (hypoxia up-regulated 1)
- KCNJ5 (potassium inwardly rectifying channel subfamily J member 5)
- KDELR2 (KDEL endoplasmic reticulum protein retention receptor 2)
- KDSR (3-ketodihydrosphingosine reductase)
- LYRM1 (LYR motif containing 1)
- MRGBP (MRG domain binding protein)
- NTRK2 (neurotrophic receptor tyrosine kinase 2)
- NXT1 (nuclear transport factor 2 like export factor 1)
- OPLAH (5-oxoprolinase, ATP-hydrolysing)
- PRB1 (proline rich protein BstNI subfamily 1)
- QTMAN (queuosine-tRNA mannosyltransferase)
- REX1BD (required for excision 1-B domain containing)
- SBSPON (somatomedin B and thrombospondin type 1 domain containing)
- ST3GAL5 (ST3 beta-galactoside alpha-2,3-sialyltransferase 5)
- TMEM267 (transmembrane protein 267)
- TNFRSF4 (TNF receptor superfamily member 4)
- UTP25 (UTP25 small subunit processome component)
- YJU2 (YJU2 splicing factor homolog)
- ZNF287 (zinc finger protein 287)

Set: CPC001 HCC515 24H-bapta-am-10.0
